# BRD-K07325606_-666_HT29_6.0_h_10.0_um

Organism: Homo sapiens
Source: Harmonizome dataset LINCS L1000 CMAP Signatures of Differentially Expressed Genes for Small Molecules
Set type: small molecule perturbation
Association: gene-small molecule associations by differential expression of gene following small molecule perturbation
Measurement: gene expression by L1000 assay

Increased expression (18):
LAMC2 CYP1B1 CSTA PAN2 S100A10 ALDH1A1 G6PD GALNT12 FAM111A GCLM FABP5 EMP3 CST3 IRS2 BASP1 ALDH3A1 CD99 ME1

Decreased expression (19):
1060P11.3 CXCL12 GEM DLK1 CAMK2N1 CPE SCGB2A2 FGG PEG10 PDE2A NPTX2 SNX7 PPP1R13B CX3CL1 MN1 PPP1R3C SHB SELENOP CD9
